# Bafilomycin A1

Organism: Homo sapiens
Source: Enrichr library Proteomics Drug Atlas 2023
Set type: proteins whose abundance changes after treatment with a compound
Resource: https://www.nature.com/articles/s41587-022-01539-0

Up-regulated or higher (149):
LTBR, FDPS, INPP5J, PCSK9, GINM1, JUN, ITM2C, ALDOC, NEO1, HLA-A, MAP1LC3B2, SERINC1, HSD17B7, JAG1, TNFRSF10B, HLA-B, FGFR1, HMGCR, IFNAR1, APP, F3, P4HA1, RNF149, F5, GDF15,
GOLM1, B4GALT5, STC2, LRP12, SQSTM1, LRIG3, FOSL2, RAET1G, TNFRSF21, LSS, APOB, CLSTN1, CPA4, ANGPTL4, TSPAN5, BHLHE40, UGCG, TGFBR3, PTTG1IP, IFNGR1, LDLR, PFKFB4, PAM, SLC2A3, MFGE8,
SDC4, UNC5B, ERG28, NRP1, SQLE, ITM2B, FGFR4, FGFBP1, F2RL1, HS3ST1, FAT3, TIMP2, APLP2, FDFT1, SDCBP, LTBP3, ACVR1B, LIFR, ADGRG1, EREG, QSOX1, COL18A1, LAPTM4A, LRP10, PLAU,
ELF3, HS6ST2, SGMS2, PLOD2, MVK, LRP8, GEM, SPINT1, NBR1, DHCR7, SNRPF, CST3, DHCR24, CLU, GJB3, BMPR1A, NDFIP1, FAT1, PAH, GRN, SPINT2, KDM3A, HMGCS1, CD81, ACAT2,
PCDH1, MSMO1, IGFBP2, PTPRF, TMEM200A, KDM4B, ISG20, SC5D, GAS6, PRNP, AREG, IGSF8, SEMA4B, IGFBP6, FGB, SERPINE2, COL12A1, FN1, TMEM59, OSMR, TIMP1, IDI1, SCD, SLC38A2, DDR1,
TAX1BP1, SEMA7A, PLAUR, HSPG2, HMOX1, LPIN1, F2R, SERINC3, MICB, LOXL2, CLDND1, ACSS2, HGFAC, SERPINE1, WNT16, FGA, GPC1, ZDHHC9, NCOA4, RTN4R, TNFRSF10D, PTPRS, VCAN, ADM

Down-regulated or lower (146):
AEN, AFTPH, AMD1, AP1AR, ATF7IP, BNIP2, CCDC14, CCDC85B, CCND1, CCNF, CCNG1, CD2BP2, CDC20, CDC25B, CDCA7, CDK4, CDK5RAP1, CDKN3, CDT1, CENPE, CETN3, CGNL1, CIAO3, CISD3, CLN5,
CPVL, CRELD2, CTBS, CTSH, CTSZ, CUEDC2, CYP24A1, DDX11, DES, DIXDC1, DNASE2, DPH1, DPP7, DRC4, DZIP3, EID2, ELP3, EPDR1, EXO1, FADS3, FBXL6, FDX1, FECH, FTH1, FTL,
FUCA1, G2E3, GLA, GLB1, GPBP1, GPCPD1, GPX1, GPX4, H1-2, H1-5, HES1, HEXA, HOXA7, HSPB1, ID1, IFT57, ISCA2, IVNS1ABP, JPT1, KIF20A, KNSTRN, LIAS, MAGEA2, MAN2B1, METTL17,
MMACHC, MRFAP1, MROH6, MSX1, MSX2, MUTYH, MYH3, NAGA, NAGLU, NAIF1, NAPEPLD, NDUFA2, NDUFS1, NDUFS6, NDUFS8, NDUFV2, NTHL1, NUCB1, NUSAP1, OBI1, ODC1, OTUD5, PAQR7, PARPBP, PDRG1,
PLD6, PLIN2, POLD1, POLE, POLR3F, POLR3G, PPAT, PPRC1, PPT1, PRELID1, PRELID3B, PSRC1, RBIS, RNF138, RRN3, RTEL1, SCPEP1, SDE2, SDF4, SGSH, SIRT3, SLC25A39, SNAI1, SNAP23, SPC24,
STARD7, SYTL3, TBC1D30, TCF12, TCTN3, TFAP4, TMEM102, TMEM131L, TPM2, TPM4, TPP1, TTC12, UBXN2B, UCK1, UROS, VCF1, VIM, WASHC3, ZNF428, ZNF580, ZNRF1
